Gene set: CRCGN016_MCF10A.WT.HP_24H:N20
Species: Homo sapiens
Database: Harmonizome dataset Carcinogenome Chemical Perturbation Carcinogenicity Signatures
Description: fenthion 35.21 um perturbation at 24 h in MCF10A.WT.HP (Carcinogenome)
Set type: small molecule perturbation
Association: gene-small molecule perturbation associations by differential expression of gene following small molecule perturbation
Measurement: gene expression by L1000 assay

Increased expression (17):
ADO, AGR2, KDM5D, EIF1AY, TBX2, SATB1, DDX3Y, KIF5C, STAMBP, NRBF2, TXNL4B, PDIA5, USP9Y, SLC25A13, THAP10, UTY, RBP1

Decreased expression (10):
HMG20B, CTNND1, SMC1A, MT1X, UBA1, NPDC1, KDM5C, GDF15, EIF4G1, KDM6A
